Organism: Rattus norvegicus
Source: Enrichr library DrugMatrix
Set type: genes differentially expressed in rat or human cells and tissues after a compound
Resource: https://ntp.niehs.nih.gov/drugmatrix/

Up-regulated or higher (292):
Uqcrc2, Egf, Uba2, Thap3, Acsl3, Urod, Ctsl, Snrnp27, Rtl8a, Scn4a, Rps6, Pcca, Egln1, Ldhal1, Col4a5, Dcn, Prodh1, Fndc3a, Mrfap1, Snw1, Pecr, Glod5, Nedd4l, Fhl1, Arl6ip5,
Inhbe, Rilpl2, Mtmr6, Tceal8, Enpep, Fbxw5, Sptbn1, Sdcbp, Rpsa, Sec23b, Nedd8, Snx5, Akt1, Top1, Smad4, Nr1d2, Ctsh, Dao, Os9, Nlrp6, Psmc2, Osgin1, Gpx3, Tmem252, Mgp,
Dpp4, Vps51, Cops4, Dus1l, Tmed7, Rbp1, Rpl10, Eps8, Timm13, Nek9, Usp14, Tfam, Sec11a, Ubl3, Gstp1, Pgam1, Nomo1, Cyb5a, Decr1, Tmem14c, Sar1b, Bola1, Folr1, Pgcka1, Resf1,
Cdipt, C1h11orf58, Ahcy, Nat8f3, Manf, Trappc13, Emc3, Rbm39, Ephx2, Sctr, Mmp2, Tgoln2, Xylb, Rps19, Sparcl1, Jtb, Pacc1, Sult1a1, Lypla2, Nupr1, Dynll2, Ctsf, Anapc2, Ivns1abp, Vkorc1,
Acad8, Rpl23, Rack1, Dstn, Dnaja2, S100a4, Akr1b1, Glyatl2, Cr1l, Herpud1, Zc3h15-ps3, Diaph1, Selenof, Eif5, Cdc50a, Cyp2e1, Atp6ap2, Tceal9, Aqp4, Asxl1, Capg, Stt3b, Ndufb8, Hrg, Ppp1cb,
Pck1, Immt, Rbm8a, Eif3h, Cltc, Mrps30, Ddc, Cnn3, Rps15, Atp6v1a, Rbis, LOC690109, Spag9, Serbp1, Acp2, Txndc15, Mxd4, Kdelr2, Cubn, Hprt1, Bms1, Ren, Haao, Glul, Cops2,
Rhoc, Rbbp7, Lrpap1, Dync1i2, Ankrd37, Cand1, Rfk, Elp2, Chmp5, Ghdc, Tns1, G3bp2, Eif4a1, Dnpep, Sfpq, Mtarc2, Sparc, Lsm5, Chkb, Rps17, Ndel1, S100a16, Mat2b, Popdc2, Rhcg,
Isyna1, Ripk4, Adora3, Gsta2, Tmem50a, Rapgef5, Rps3a, Lgals3, Psmb7, Lmbrd1, Cept1, Krt7, Jade1, Plpbp, Erlin1, Spp2, Abcb6, Igfbp5, Snrpel1, Bri3, Mgst1, Uty, Chd1l, Nme2, Tmem167b,
Gpm6a, Ankrd13c, Hnrnpm, Cdkn2c, Inmt, Anxa1, Slc22a12, Ap2m1, Tagln2, Plin3, Cnppd1, Etnk1, Fxyd2, Apoe, Gpha2, Pbld1, Sertad1, Cdv3l1, Mmp9, Pxmp4, Nfe2l2, Hmga2, Hspa8, Mpst, Ifngr1,
Ndfip1, Rps20, Ube2b, Atp1b1, Itprid2, Dio1, Vegfa, Ranbp1, Ndufb11, Laptm4b, Glb1, Chchd3, Ptcd3, Rad23b, Bex3, Ggh, Use1, Mrpl28, Rsl1d1, Wdr13, Fgf9, Nifk, Eif5b-ps1, Atp6v1h, Tmed2,
Acaa2, Sod1, Fkbp5, Slco4a1, Gstt3, UGT1A6, LOC302085, Ccng1, RGD1564906, Pon2, Lrp2, Srsf11, Gldc, Emc10, Ppp2ca, Dlat, C5h1orf210, Papss1, Klc4, Map4k3, Auh, Acsm2, Htra1, Slc22a1, Osbpl9,
Gspt1, Hif1a, Alad, Tsen34, Fahd2a, Usp33, Sephs2, Pnpla2, Clk4, Pop5, Pah, Tacr1, Npc2, Nlgn2, Vdac3, Kdelr1, Tmed9

Down-regulated or lower (308):
Aadat, Abhd14b, Abhd17c, Abhd6, Acaa1b, Acadl, Acadm, Acss2, Acy1, Adi1, Agxt2, Ak3, Akr1a1, Akr7a3, Alas2, Aldh6a1, Amacr, Amfr, Anapc11, Anapc15, Anp32a, Anpep, Apcs, Apeh, Aqp7,
Arf4, Arhgef28, Aspa, Atp5f1a, Atp5f1c, Atp5f1d, Atp5mc3, Atp5pb, Atp5po, Atp6v0e2, Atp6v1c1, Bach1, Bckdhb, Bkgd, Bmal1, Brd2, Bsg, C13h1orf115, C17h6orf62-ps1, C18h18orf32, Ca2, Canx, Cdc42, Cdc50b, Ces1c,
Cggbp1, Ciao2a, Cisd1, Clcn1, Clpx, Cltrn, Cnpy3, Coa5, Cog2, Col4a1, Cops9, Copz1, Coq7, Cotl1, Cox19, Cpd, Cpq, Crat, Cryab, Crym, Cryz, Csad, Csde1, Cstb, Ctdsp1,
Cth, Cx3cl1, Cxcl12, Cxxc5, Cycs, Ddx6, Defb1, Degs1, Dhrs1, Dpys, Dram2, Dusp7, Echs1, Eci3, Eef1b2, Eef1g, Eef2, Eif2s2, Epcam, Erp29, Espn, Etfb, Ethe1, Fads1, Farsb,
Fbp1, Fgfr2, Fmo1, Fth1, G0s2, G6pc1, Gabarap, Gal, Galnt11, Gamt, Gatm, Gbe1, Gc, Gclc, Gk, Glmp, Gnb1, Gng13, Grhpr, Gss, Gsta3, Hao2, Hbs1l, Hcfc1r1, Hibadh,
Higd2a, Hnmt, Hoga1, Hsbp1, Hspe1, Iah1, Id2, Idh3g, Igsf11, Kcna2, Kiaa1191, Lactb2, Lamtor1, Ldha, Ldhd, LOC100910973, LOC685548, Lrp6, Ly86, Lypla1, Lyz2, Macrod1, Maf, Mag, Manba,
Mccc1, Mgat3, Micos10, Mif, Minpp1, Mpc1, Mrpl16, Mrpl17, Mrpl53, Mrps16, Mrps25, Mrps5, Msmo1, Msrb1, Napa, Ndrg1, Ndufaf8, Ndufb10, Ndufs2, Ndufv2, Cbfb, Nid2, Ninj1, Nit1, Nit2,
Npm1, Nr2f2, Nr2f6, Nrep, Odc1, Oplah, Oxsr1, P4hb, Pabir1, Pccb, Pgk1, Pgrmc1, Pias1, Pkd2, Pkig, Pklr, Plac8, Plau, Pllp, Plpp2, Pnrc1, Pole4, Ppp1ca, Prdx1, Prdx2,
Prlr, Prph, Prpsap2, Prxl2b, Psma1, Psma2, Psma6, Psmb2, Psmb3, Psmb4, Psmg1, Psph, Pth2r, PTHR1, Pts, Pyroxd2, Rab11b, Rab29, Ran, Rarres2, Rbpms2, Retsat, RGD1565157, Rin2, Rnf10,
Rnf5, Rnls, Rpl10a, Rpl12, Rpl29, Rpl32, Rpl35a, Rpl39, Rps10, Rps11, Rps8, RT1-Da, RT1-DMa, Scoc, Sdhb, Sdhd, Selenop, Sert1, Sft2d1, Slc16a1, Slc17a5, Slc19a1, Slc22a18, Slc22a2, Slc25a3,
Slc25a52, Slc27a2, Slc2a5, Slc37a4, Slc38a3, Slc4a4, Slc6a18, Slc7a9, Slco1a8, Sostdc1, Srsf5, Stmn1, Stmp1, Sub1, Sult1c2a, Dst, Sumo3, Taldo1, Tbca, Tff3, Tgm2, Thada, Thnsl2, Timm8a1, Tmbim6,
Tmem126a, Tmem147, Tmem176a, Tmem183a, Tmlhe, Tnfsf12, Tpcn1, Tpm4, Tprg1l, Tpt1, Trap1, Tsc22d1, Tuba1b, Tubb4b, Tubb5, Txn1, Ube2l3, Ubxn6, Upb1, Usp20, Vapb, Vps29, Wbp2, Wdfy1, Wdr1,
Wdr83os, Ybx1, Ypel3, Zdhhc4, Zeb1, Zfp746, Zfp830, Znrf1

Gene list: Gatifloxacin-770 mg/kg in Corn Oil-Rat-Kidney-1d
